Gene list: PADI6
Species: Homo sapiens
Database: Enrichr library LINCS L1000 CRISPR KO Consensus Sigs
Set type: genes differentially expressed after knockdown, knockout, mutation or overexpression of the named gene
Resource: https://maayanlab.cloud/sigcom-lincs/#/Download

Up-regulated or higher (245):
SCYL3, NRGN, ELOVL6, SDHAF3, RPS5, PEX2, HOXA11, SEH1L, APLP2, TMT1A, RDH11, PRR5L, OAS2, VCAN, TSPAN1, NUDT4, AMACR, SCD, SCNN1A, LMAN2L, MOXD1, SELL, PLK1, SLC44A4, C1QTNF3,
RBP1, BIRC5, ST6GAL1, ASRGL1, FBP1, DCXR, TF, MRPS18A, HS3ST1, L1TD1, RGS2, PAMR1, NSL1, KIF20A, CEMIP, CD48, FKBP3, COX16, DKK1, MB, PTX3, TRPS1, SELENOF, SORBS1, MDK,
GAD1, TCEAL1, COMMD8, SLC35A5, ELN, MAP2K6, MFAP2, ZNF185, SORL1, KRCC1, SPTSSA, PCP4, DDHD2, ANXA6, SYBU, CDC42EP3, PSME1, PTGIS, ACACA, PAGE4, RPS4Y1, SKP1, SLC15A2, SMAGP, IL17RB,
AOC1, PLIN2, SLC47A1, ECI2, ESR1, EFEMP1, CRLF1, CLDN10, STEAP1, ZNF226, THBS1, LMO3, SEC23A, LIPA, ZNF589, GALNT6, ANG, TCIM, GMDS, ASH2L, SERPINA1, SIRT3, RWDD2B, VAV3, RAMP1,
ZCCHC10, ICAM2, APOC2, GPX1, DLGAP5, SUOX, STK10, COL2A1, BSPRY, PXMP2, CDKN2C, IFITM1, SERPINB9, INPP5F, KLF10, NUDT21, ELF3, APOC1, ABHD4, SERPINB6, MATN2, THYN1, CDH2, MSMB, PUDP,
NEFH, RAB15, SRPX2, FASN, DAD1, RPRD1A, IL1R1, INSIG1, GSTM3, VSNL1, ZBTB18, PPP2R3C, CYP27A1, PTN, IDH2, HS2ST1, METTL18, MRPL58, NPR3, CHODL, CDKN2A, HS3ST2, TRH, SERPINF1, SFTPA2,
COLEC12, CCN2, RBP4, SERPINA5, HIGD1A, AK5, CDCA4, MSMO1, METTL5, DHCR24, SERPINA3, PGM3, CHMP2B, CD52, NCAPD3, TNFRSF1B, SNAP25, ALCAM, DHRS3, POLB, ADK, IFITM2, POLE2, ASF1A, AK4,
PTPRN2, CRIPT, DHCR7, HSDL2, LPL, HADH, ACSL5, ACAA2, NAT1, ITGA10, DLK1, LACTB2, SS18L2, DOK5, BPIFA1, GTF2E1, ACAT2, IFT52, SPOCK1, SYT1, CDC42EP4, EPHB2, CFI, GLB1L2, NDP,
PLA2G2A, ATP10B, TBPL1, COMP, SSX2IP, PLLP, NEDD9, ALDH1A3, NFKBIE, HMGB3, TLR4, CETN2, PLAC8, AQP9, DCPH1, TXNDC9, MGP, TMEM41B, TLK1, ERG28, WIF1, SCRG1, RARRES1, TMEM14A, AGR2,
AKR1C3, CPB1, ARL6IP1, DACH1, PENK, ADH5, CEP57, BAD, ACP6, LY86, MPC2, ALDH5A1, LAMP5, SRGN, PDCD4, EYA2, LIPT1, HAT1, MTERF3, CMC2

Down-regulated or lower (248):
ACTN4, ADAMDEC1, ADAMTS1, ADAMTS5, AHCYL1, AHSA1, AKAP9, AKR1B10, AMDHD2, ANKRD11, APOD, APOLD1, ARG1, ARHGAP29, ARNT2, ATF3, BBX, BEX3, BEX4, BID, BMP2, BRD4, BTG1, C1S, CA2,
CALML3, CAPN3, CAST, CAV1, CAV2, CCN1, CD40, CD44, CDK5R1, CDK5RAP3, CEACAM8, CEBPB, CHD4, CHGB, CHN1, CITED2, CKAP4, CLCA2, CLGN, CNOT7, COL15A1, COL6A2, COXFA4L2, CRISP3, CRK,
CRTAC1, CSNK1E, CST7, CTBP2, CTSG, CXCL1, CXCL10, CXCL11, CXCL13, CXCL5, CXCL9, DCLK1, DCT, DEFA4, DEPP1, DNAJA3, DPP8, DRAP1, DUSP1, DUSP10, DUSP5, DYNC1LI2, EGR1, ELANE, ENAH,
EPB41L3, FGFR2, FGL2, FIS1, FKBP4, FNDC3B, GADD45A, GALC, GALNT14, GEM, GNA11, GNG11, GOLGA8A, GPNMB, GRB7, GREM1, GSDMB, GSR, HHEX, HMOX1, HSPA1A, HSPA2, HSPA4L, HSPB8, HSPH1,
IKZF1, IL6, IL7R, INPP4B, INSR, IRS1, IRS2, JAG1, JCHAIN, JUP, KIF5B, KLF13, KLF4, KLF5, KLF6, KLF9, KLK5, KRT14, KRT15, KRT16, KRT17, KRT7, LGALS3BP, LIMCH1, LRRFIP1,
LTF, LY6D, MAGEA1, MAGEA12, MAGEA3, MAGEA4, MAGEA6, MAN2A1, MAP7, MAPK8IP3, MARCKS, MBP, MCAM, MFSD12, MITF, MLXIP, MMP8, MMP9, MORC2, MS4A3, MT1X, MUC6, MVP, MXI1, MYC,
MYH9, NAA15, NBPF10, NFE2L1, NME3, NOP56, NOTCH3, NPEPL1, NPIPA1, NUPR1, OLFML2A, ORC1, PALLD, PARP8, PAX5, PCDH17, PDCD5, PDPK1, PDXDC1, PFKM, PFN2, PGAP3, PHIP, PILRB, PLCB4,
PLEKHM1, PLK2, PLVAP, PLXDC1, PMP22, PON3, POU2AF1, PPL, PPP2CB, PPP2R5E, PRAME, PRG2, PRTN3, PSCA, PUM1, RASSF4, RBMS1, RGS16, RGS5, RND3, RRAD, RRAGD, RTN4, RUNX3, S100A12,
S100A8, S100A9, SCGB1D2, SCGB2A2, SEMA6A, SERPING1, SFRP1, SH3BGRL, SHC1, SIRPA, SLC38A1, SLC38A2, SLC39A14, SLC6A15, SLC7A5, SMAD1, SNAI2, SOCS1, SOD2, SOX11, SOX4, SPRR1B, SPRR2B, SSX1, STARD3,
STC1, STIP1, STX4, TAP1, TCF4, TFPI2, TNPO3, TOX3, TP63, TRIP6, TSPYL5, TUBA4A, YBX3, ZBTB16, ZDHHC11, ZKSCAN1, ZMIZ1, ZMYM2, ZNF12, ZNF148, ZNF281, ZNF43, ZNF91
